Silenced gene: MAGED1
Species: Homo sapiens
Database: CM4AI KOLF21J CRISPRi Gene Perturbation Atlas, Harmonizome

Up-regulated genes (252):
A1CF, ACADL, ACKR4, ACRBP, ACSBG2, ADAMTS10, ADM5, AKAP14, AKR7L, APOA4, AQP10, ARF5, ARMC10, ASPG, ASRGL1, AWAT1, BEST4, BGN, BRICD5, C12orf57, C2orf69, C5orf58, CALHM1, CAPN14, CAPS,
CARD6, CARMIL3, CBX8, CCDC42, CCDC87, CCL7, CD1C, CD300LF, CD38, CD8A, CD96, CDH10, CDK16, CEACAM20, CHCT1, CHID1, CHRM4, CHTF8, CLEC2A, CLEC4G, CLIC3, CPED1, CYSRT1, DAB2, DAND5,
DCST1, DCST2, DDX52, DQX1, DUSP10, DUSP2, DUSP29, DYDC1, EDAR, EFCAB9, EMC4, F7, FABP3, FAM181B, FGFR3, FKBP8, FPR2, GALP, GDF6, GFER, GHRHR, GIPR, GLIPR1L2, GON4L, GPER1,
GPR78, GRIN3B, H3-5, H3-7, HES2, HLA-A, HLA-DRB1, HMGCLL1, HPGD, HS3ST6, HSD3B7, HTR4, HUS1B, IFI6, IGFL2, IL17F, IL17REL, IL31RA, IL40, INSM1, ITLN2, IZUMO1, JSRP1, KCNC2, KCNH6,
KCNJ5, KCNN4, KIF12, KLF9, KLK5, KNG1, KPNA1, KRT17, LHX9, LIG4, LPO, LRIT3, LRRC36, LRRC37A3, LRRC69, LRRTM2, LY6G6C, LY6G6D, LZTS1, MBD2, MCHR1, MEPE, MORF4L1, MPST, MS4A4A,
MSTO1, MYBPC1, MYL3, MYMK, MYO16, NHLRC1, NHP2, NKX3-2, NMBR, NPB, NPHS2, NPPC, NTAN1, NTS, ODAPH, OLFML1, OPTC, OPTN, OR4D1, OR51I2, P2RX1, P2RX7, PADI6, PAX5, PCDHA3,
PCDHGC4, PCLAF, PDCL2, PDE4C, PFDN4, PHF1, PIH1D2, PLA2G7, PLAUR, PLB1, POPDC2, POU5F2, PRDM16, PRKCQ, PRRX1, PRSS50, PTCD2, PTGER1, PTK6, PTP4A1, PTPN20, PTPRQ, RAB34, RAB36, RAMACL,
RANBP1, RAX, RBM44, RBP4, RCC1, RERGL, RETSAT, RGPD3, RIMBP2, RNF146, RNF224, RNF227, ROBO4, ROPN1, RPL5, S1PR5, SBK3, SBSN, SCAF8, SCRG1, SDSL, SELL, SERPINB10, SERPINB2, SERPIND1,
SHOX2, SHPRH, SIM1, SKA3, SLC11A1, SLC12A3, SLC2A5, SLC30A4, SLC39A4, SLC45A4, SLC46A1, SLC4A9, SLITRK1, SLTM, SMIM11, SNRNP48, SNX7, SP140, SPMAP1, SPMIP11, SRGN, SYAP1, SYCP3, TACSTD2, TAF9B,
TCN1, TCP1, TDRD3, TEDC1, TINCR, TLE4, TLR2, TMEM144, TMEM151A, TMEM86A, TMPRSS4, TNFAIP3, TPH2, TRMT44, TSHZ1, TTC23, UBXN10, UCHL1, USP3, VMAC, WFDC13, WFDC8, WT1, ZBTB43, ZMYND15,
ZNF599, ZNF726
